Organism: Mus musculus (genes given as human orthologs)
Source: ChEA3 benchmark signatures
Content: genes that go up after a single transcription factor is knocked out, knocked down or overexpressed (GEO study)

Genes (274):
SLC39A8, MANF, GRSF1, ARMCX2, HMGB3, GAR1, ROMO1, RPS4X, GSTA4, LDHA, EZH2, FCF1, GLDC, MCM7, CTSC, BZW1, RPLP1, TRA2B, ERH, RPL38, H3-3B, PGK1, SNU13, CBX3, AHCY,
CTSH, TBCA, CCNA2, ID3, SEC11A, RPL27, SNRPG, SLC2A3, PMP22, SAR1B, RBM3, RPL10, PSMD2, PSMD14, SLC25A3, PGRMC1, CALM2, APEX1, PCBD1, CAPZA2, RPS2, CLIC6, ALDH1A2, EEF1A1, EIF1AX,
NAP1L1, HADH, DNAJC8, CBFB, ADSS2, ARL2BP, PTCH1, SSR3, KPNA2, EEF1E1, H3-3A, LSM3, SINHCAF, DPY30, SRP9, SUMO1, STMN1, ATP5F1B, HMGB1, TXNDC17, LBR, FNBP1L, TPT1, TAF13, CKS2,
AMOT, RPS11, PHF5A, VBP1, RPS6KA6, HNRNPM, FAU, TMEM165, IVNS1ABP, VPS26A, PARK7, RAP1B, ACTC1, RPS27A, H4C3, APOA1, CDK1, ABCG2, RPS23, RPL39, ATP5F1A, EMB, GREB1L, HNRNPC, HNRNPA3,
UGDH, HNRNPLL, SLC25A5, SELENOP, RPS17, PAICS, CRABP2, NUP37, CTPS1, RPS3, CD24, CYP26A1, FGG, CYB5A, IGFBP4, PRMT1, CDK4, CYCS, TTR, AP3S1, PPP1CC, SRSF5, YWHAE, PTMA, DNAJA1,
PSMA2, HSPD1, RPL15, APOM, TDH, CSE1L, UBE2E1, ARL6IP1, MATR3, SLC2A2, RNF7, H2AZ1, UFC1, MEST, NDFIP1, PDHA1, APOC2, EIF3E, HNRNPH3, CSDE1, OAT, IFITM1, GDI2, SUMO2, F2R,
NEDD4, EXOSC9, NACA, ATP5F1C, CHCHD2, DAB2, HOXA1, GPC3, GCSH, RBM7, RPL6, PAIP2, EIF5A, BEX3, LIN28A, PPA1, ZRANB2, PKM, MSANTD4, TOMM5, RPL7A, SPCS2, FKBP3, BLMH, CUBN,
RPL22L1, RPL22, KARS1, SRSF7, NPL, CCNB1, POLR2C, COPS2, VPS35, SNRPE, MORF4L2, POMP, IMMP1L, GOLGA7, YWHAQ, HINT1, PPIA, RDX, CDK2AP1, GRB10, VDAC3, TSPAN6, HNRNPA0, CNBP, DEK,
CLNS1A, RAB7A, PSMB6, BEX4, METTL9, ARL1, MRPS18C, SLC13A4, APOA2, TUBA1B, EEF1B2, SMIM15, DNAJC7, SRSF6, UBA2, TCP1, NDUFV2, GJA1, RAN, RBBP4, TSPAN13, CMPK1, MAGOH, CKS1B, SLC7A9,
RAB1A, RPS12, ANP32E, ARCN1, FEN1, LAPTM4B, GNAI3, RBP4, NPM1, STX7, BCCIP, APOE, CTNNB1, PRDX1, SGK1, TCEAL8, NONO, FTH1, PDZK1, PSMA3, HMGN1, SPCS3, HIGD2A, LSM8, SPTSSA,
SERP1, GAPDH, CHORDC1, G3BP2, ATP5MC3, NDUFS1, SRSF1, NAE1, EIF4G2, DYNLL1, DCTPP1, DSTN, GPRASP3, TOMM20, SLC16A1, BNIP3, RTCA, LAP3, RPL31, RPS27L, APOA4, SNHG8, PCNA, DHX15

Experiment: RUNX1 KO MOUSE GSE2592 CREEDSID GENE 277 UP
